Perturbed factor: HSF2 (DataSet_01_78)
Organism: Homo sapiens
Source: KnockTF
Method: differential expression after knockdown or knockout of a transcription factor or cofactor; direction is not given

Most changed genes, in the source's order (500):
INHBE, GDF15, UTS2, CTH, TXNIP, ALDH1L2, DDIT3, ASS1, S100P, CNTN4, TUBE1, BEX2, IL24, NFIL3, PLPP4, AREG, TAC1, SOCS2, SYT1, ID2, SLC22A15, PSPH, KRT81, A2M, PCSK1,
PMAIP1, ATF3, ECM2, IFRD1, POC1B, NIBAN1, RBM4, TRIB3, PCK2, TSLP, SGCG, PLAC8, TMEM154, CXCL3, PRKAB2, CDKN1C, ARRDC4, DSP, LYPD1, LNX1, DNAH14, DNAJC17, LIAS, ENC1, HSF2,
SLFN5, CEBPG, SERPINF1, CCNA1, PABPC1L, MMP10, MIX23, FREM2, SCG2, CXCL2, C19orf33, CFAP263, TCN1, CLDN1, IL1A, MORC4, GFPT1, PSD3, CDC42EP5, TMPRSS15, ZNF385A, HMCN1, IFITM1, H2AC6, C3AR1,
BLTP3A, MMP1, IGFALS, GBA3, FAM241A, PDGFC, LOC153684, EPHX1, GADD45A, LOC100289230, CDCP1, SALL2, IL12A, HACE1, HOXD8, TMEM42, RCAN1, TMEM102, ARHGDIA, ZNF277, SRBD1, LTB4R2, HIBADH, TPK1, ANKRD52,
PDGFA, PPM1E, SPAG16, ATG12, SLC31A1, ETFRF1, TMEM209, BAIAP2L2, CAMTA2, SLC7A11, SLC37A2, CIMAP1B, DPYD, CCDC102B, ABCB9, STARD4, ACSS3, ZNF703, PTGR2, PTBP2, BBS7, DNAJC12, MAP1B, JSRP1, SAT1,
IL7R, ITGA9, TOM1L1, NGFR, RPS6KA2, C1GALT1, PIP5K1C, TGFB1, CHAC1, HRAS, HGS, PLEKHA4, MIB1, RDM1, B3GNT8, DAPK1, SOX15, ARHGEF19, PTMS, CCNB1IP1, GRINA, PPIL4, PDK1, GOLGA8A, CYP11B2,
ID3, CHMP7, EAF1, MAP2K2, TOMM40, MAP3K11, ARHGAP26, RHOF, NFKBIZ, SESN2, DPF1, SPAG4, CBS, COLEC12, DKK1, SARS1, TMEM268, IRAK1BP1, CD276, ARHGAP42, VEGFA, UCA1, AKNA, TNFSF9, ZC3H18,
IMPACT, MYPOP, PTPDC1, INSIG1, TRIM28, RBM14, ZNF184, PPCDC, TFB1M, CDH10, CHD2, AMN1, ERN1, LOC400655, LCOR, L1CAM, SNHG32, PPP1R9A, CHMP1A, PTCD2, DDR2, DEGS2, PLPP7, RXRG, RCBTB1,
CCDC137, IFT70A, MNS1, CNOT3, IL15RA, NOXO1, UBE2E2, RAVER1, FBXO6, IL20RB, SLC2A10, CCNJL, LATS1, WDR6, PPP6R1, CRYBA2, CTBS, SLC4A2, PLXNB3, IFT74, FABP2, CDH12, KIF21A, ZBTB10, RTKN,
CLIP4, NTN4, RAB5C, TTF2, ODAD4, TENT2, RBMS3, EEIG1, NIPSNAP3B, C9orf72, SLC5A6, ENPP2, SPICE1, LIF, GRB10, E2F7, SLC6A8, SENP7, SF1, CDR2L, CNTN3, GAS2L1, CCDC86, KCNT2, PLK2,
SERPIND1, MAF, GDA, PCDH1, DOLK, ANKRA2, DDIT4, ERMP1, DOHH, KCNK1, SMYD5, GPR25, MCTP1, STON1, ESM1, INO80E, NACC1, BCAT1, MTHFD2, ZYX, VEGFB, NACC2, SF3B4, POLR2A, PRPF39,
SNAPC2, ZDHHC13, LCN2, HCG11, GLUL, CDX2, RPP25, CFAP300, GIPC1, ZNF511, OAF, LOC151174, RBCK1, STAG3L4, NLRP2, NRN1, ST6GALNAC2, AKAP12, PPP1R15A, SRGN, CDS1, GLIS2, RFXAP, SEPT5-GP1BB, SRM,
BAAT, PLS1, NXF1, HAND2, ADRM1, BAIAP2L1, PTPRH, DYNC2LI1, HYAL2, LOC100190986, ANK2, ARHGAP5, HERPUD1, HYAL4, HINT3, TRNT1, PAN2, NCLN, RWDD3, ADGRG1, LOC100270804, LMNA, CHPF, KLF13, KLHL28,
TRMT11, NAGPA, PCF11, TANC1, SHROOM2, CKAP2L, MIGA1, ASCC2, CCPG1, MAZ, JDP2, CRACR2A, IGFBP4, LOC374443, SRARP, CHRNE, TMEM51, ZCCHC8, CAPS, TUBB2B, BIRC3, ZDBF2, CRYGD, ZNF580, NT5DC2,
C17orf75, APOL2, LPXN, CEP70, MGLL, SPIN4, RRAS, RASL10B, GRWD1, BMAL1, LGALS12, WRN, ADAMTS14, NEK2, NR5A1, TSC2, ECM1, GRPEL2, PEX1, ZBTB7B, PORCN, UAP1L1, SCUBE1, PPP1R11, SERPINA3,
PCMTD2, MPZ, CCNG2, SHTN1, CNTFR, SPTBN2, TASP1, NHS, LPCAT1, NUPR1, CXXC5, SLIT2, LRRC49, DUOXA2, BORCS5, CDK17, CTDSP1, TMEM115, FNBP1L, NUP188, EFHC1, BRMS1, FGFRL1, SCAP, TPTE,
DGKZ, SPNS1, RPS6KA1, SH3RF1, AJM1, LAMP3, VAMP4, SPATA31H1, ZNF217, FBXL19, CLSTN1, FOXM1, RPS6KA4, ETS1, SORCS1, CIC, NNMT, SCD, G6PD, OCA2, LHPP, IGFBP3, PHRF1, KLF3, SHISA4,
RAB26, RPUSD1, TMEM231, POMZP3, POLI, UNC5D, SRL, CENPB, HAUS3, ATG9A, TMEM151A, TMEM135, CFAP418, SYNC, SLC2A3, LOC339807, MPHOSPH9, VAT1L, CRYL1, FRA10AC1, NMT2, TAOK2, PEX13, FBLL1, ERF,
RBM42, C9orf78, HOXB9, FAM169A, TRIM62, CYP2R1, APBB1, DOCK4, SPRED3, SBF2, CLPTM1, FHL1, CYMP, TRIM41, EPHB4, HMOX1, TMEM107, C6orf141, ARMC6, BMP2, CBR4, EMP2, ADCY8, DSG2, AVP,
TPM1, DYNC2H1, TMEM109, CHST6, SLC27A4, ARHGEF26, SGMS1, NTAQ1, PRR3, CHKA, CIZ1, RHOG, USP45, APOL1, FAM76B, LEMD1, PREPL, CTF1, DAAM2, JAG1, HECTD3, MMP8, CDCA7, RPS11, SLC22A14
